CRCGN008_HEPG2_24H:N23
Homo sapiens, Harmonizome dataset Carcinogenome Chemical Perturbation Carcinogenicity Signatures

TCDD-dioxin 3.13 nm perturbation at 24 h in HEPG2 (Carcinogenome)

Set type: small molecule perturbation
Association: gene-small molecule perturbation associations by differential expression of gene following small molecule perturbation
Measurement: gene expression by L1000 assay

Increased expression (71):
- CYCS (cytochrome c, somatic)
- PPARG (peroxisome proliferator activated receptor gamma)
- VAT1 (vesicle amine transport 1)
- AMDHD2 (amidohydrolase domain containing 2)
- BACE2 (beta-secretase 2)
- NUDT9 (nudix hydrolase 9)
- P4HTM (prolyl 4-hydroxylase, transmembrane)
- CBR3 (carbonyl reductase 3)
- EPHB2 (EPH receptor B2)
- CCL2 (C-C motif chemokine ligand 2)
- ZFP36 (ZFP36 zinc finger CCCH-type)
- EGF (epidermal growth factor)
- PRR15L (proline rich 15 like)
- MAP7 (microtubule associated protein 7)
- GPER1 (G protein-coupled estrogen receptor 1)
- TXNRD1 (thioredoxin reductase 1)
- HEBP1 (heme binding protein 1)
- ABHD6 (abhydrolase domain containing 6, acylglycerol lipase)
- IKBKE (inhibitor of nuclear factor kappa B kinase subunit epsilon)
- VGLL4 (vestigial like family member 4)
- PDGFRL (platelet derived growth factor receptor like)
- HSPA1A (heat shock protein family A (Hsp70) member 1A)
- TBPL1 (TATA-box binding protein like 1)
- CRIPTO3 (cripto, EGF-CFC family member 3)
- VLDLR (very low density lipoprotein receptor)
- HMOX1 (heme oxygenase 1)
- CNPY3 (canopy FGF signaling regulator 3)
- ZP2 (zona pellucida glycoprotein 2)
- RAP1GAP (RAP1 GTPase activating protein)
- MVP (major vault protein)
- KIF20A (kinesin family member 20A)
- GNAI1 (G protein subunit alpha i1)
- CCNP (cyclin P)
- AARSD1 (alanyl-tRNA synthetase domain containing 1)
- GUCY2C (guanylate cyclase 2C)
- WDR7 (WD repeat domain 7)
- BPHL (biphenyl hydrolase like)
- WNT11 (Wnt family member 11)
- PCBD1 (pterin-4 alpha-carbinolamine dehydratase 1)
- MYH13 (myosin heavy chain 13)
- LOC122526780 (uncharacterized LOC122526780)
- PARP2 (poly(ADP-ribose) polymerase 2)
- FLOT1 (flotillin 1)
- RORC (RAR related orphan receptor C)
- BCL2L10 (BCL2 like 10)
- CLDN3 (claudin 3)
- OR10C1 (olfactory receptor family 10 subfamily C member 1)
- MAPKAPK5 (MAPK activated protein kinase 5)
- ACKR1 (atypical chemokine receptor 1 (Duffy blood group))
- CDX1 (caudal type homeobox 1)
- LPGAT1 (lysophosphatidylglycerol acyltransferase 1)
- TFF3 (trefoil factor 3)
- CCN5 (cellular communication network factor 5)
- NMI (N-myc and STAT interactor)
- HSD17B11 (hydroxysteroid 17-beta dehydrogenase 11)
- ADRA2A (adrenoceptor alpha 2A)
- WASHC3 (WASH complex subunit 3)
- COQ8A (coenzyme Q8A)
- ZNF816 (zinc finger protein 816)
- DECR1 (2,4-dienoyl-CoA reductase 1)
- CLN6 (CLN6 transmembrane ER protein)
- ZNF35 (zinc finger protein 35)
- CHRNA3 (cholinergic receptor nicotinic alpha 3 subunit)
- MSX2 (msh homeobox 2)
- PIGZ (phosphatidylinositol glycan anchor biosynthesis class Z (Gwada blood group))
- FLNC (filamin C)
- GHRH (growth hormone releasing hormone)
- GPA33 (glycoprotein A33)
- NACAD (NAC alpha domain containing)
- HDAC11 (histone deacetylase 11)
- HAND1 (heart and neural crest derivatives expressed 1)

Decreased expression (72):
C5, OXA1L, GOLT1B, MRPS2, DDX3Y, COG7, IARS2, PCNA, GNAS, PSRC1, SLC7A5, SEC16A, SLC9A8, HMG20B, STMN1, POLR3E, PDZD2, CCP110, SLF2, EGR1, PPP4C, ALDOC, INTS3, PCK2, TMED9,
ERBB2, CSAD, LGMN, MLF2, PMPCA, PLCXD1, MAST3, ENTR1, CMAS, MAP9, RLIM, CTSD, AP2S1, PFN1, SLC17A6, KRT5, SENP7, ERCC1, NRIP1, SH3GLB2, AKR1D1, NLGN4Y, ZNF692, SLC6A1, SLC2A6,
CLEC4A, PLXNB2, GABARAP, SSR2, PGM1, PABPC4, ORM2, BRINP1, B4GAT1, PABPC3, DDIT4, VASH1, ALDH9A1, PSMB10, SMARCD3, MAN1B1, NDUFV2, RBM34, MAP4K4, GID8, TUBA1C, MDM4
